Organism: Homo sapiens
Source: Enrichr library LINCS L1000 Chem Pert
Set type: genes differentially expressed after treatment with a drug or compound
Resource: https://clue.io/

Up-regulated or higher (81):
KLHL9, UBQLN2, MAP2K2, PLSCR2, TRIM13, WNT7A, PTK2B, TBC1D1, GATA1, DDX31, NPHP4, TJAP1, COPS7B, WASHC3, TM4SF1, JAG2, MLEC, SSTR3, FGFR4, LOXL2, SPICE1, WSB2, IGHM, NCR3, MEIS3P1,
KCND3, OR7A5, MNAT1, PAX8, RELB, SPPL2B, NBR1, HMBS, SOX11, MT1G, RFX1, NEU2, ABCA4, PKLR, PATJ, HUNK, CEP76, PRKCI, HUS1, ATP1B1, C2CD5, PGAM1, KDM3A, GAPDH, ATXN2L,
ADH5, DCAF11, CCDC86, PRNP, ZKSCAN5, TAPBPL, MARS1, LTBR, PRPF18, BMP15, SLC3A2, RIMS2, SIGLEC8, LSM14A, PGGT1B, PODXL, MTMR7, FERMT2, RPAIN, CDH3, ACD, SLC29A1, RPL18, CPD, LHCGR,
MICALL1, ADRA2B, NFYA, NPEPL1, ASRGL1, FOXC2

Down-regulated or lower (65):
ACYP2, ADAMTS2, ADCK2, ADCY2, ADM, AK2, AKR1C1, AKTIP, AMBN, AMZ2, AQP1, ARHGAP32, ARHGAP33, ARPP19, ASAP3, ASGR1, ATP6V0A2, ATRX, ATXN7L1, B3GALT1, BABAM2, BSPRY, CACNB1, CAPRIN1, CAPRIN2,
CCNL2, CD55, CD8A, CIB2, CLEC7A, CLN5, CNTFR, CPNE6, CPS1-IT1, CRB1, CREBBP, CRYGC, CYP1A1, DHRS2, DLG3, DRAM1, DRD1, DSCR4, EIF5A, FKBP14, FXR1, GHITM, GPATCH8, HBB, HEATR1,
HLA-DMA, HSD17B12, HSPH1, KDSR, LINC00574, MELK, MTERF3, NR2C2, PTK2, RAB11FIP2, RADX, RETREG2, SOX4, TUBB6, ZNF274

Set: CPC006 HCC15 6H-chr 2797-80.0
